CPC009 HEPG2 6H-BRD-K24051260-10.0
Homo sapiens, Enrichr library LINCS L1000 Chem Pert

Set type: genes differentially expressed after treatment with a drug or compound
Resource: https://clue.io/

Up-regulated or higher (54):
BAHCC1, NPHP4, ZNF512B, BMP7, NUDT7, LARP1, TGFB2, AQP1, CARMIL1, ATP5MJ, SH3BP5, TJAP1, CYP51A1, UTP14A, KIRREL1, CEP76, HTR5A, ALG12, ERG, SLC5A6, NCAPD2, PTPN13, HNRNPA3, EIF3M, DKK3,
LAP3, ATP5F1D, ZNF148, ITCH, NPDC1, OR10J1, MAGOHB, KCND3, KCNN1, DNMT1, IQSEC3, IQCH, KIF5C, HCRT, ZNF355P, ADAMTS7, HNF4A, COLGALT2, XIST, ARIH1, MAPKBP1, ZFAND5, SLC14A2, ACO2, LASP1,
INF2, PPIB, CALU, PPID

Down-regulated or lower (67):
- ADAMTS2 (ADAM metallopeptidase with thrombospondin type 1 motif 2)
- AGGF1 (angiogenic factor with G-patch and FHA domains 1)
- APEH (acylaminoacyl-peptide hydrolase)
- ARHGAP35 (Rho GTPase activating protein 35)
- ARL2BP (ARF like GTPase 2 binding protein)
- ARTN (artemin)
- ASMT (acetylserotonin O-methyltransferase)
- ATXN7L1 (ataxin 7 like 1)
- B3GALT1 (beta-1,3-galactosyltransferase 1)
- BABAM2 (BRISC and BRCA1 A complex member 2)
- BLOC1S1 (biogenesis of lysosomal organelles complex 1 subunit 1)
- BMP3 (bone morphogenetic protein 3)
- C6orf62 (chromosome 6 open reading frame 62)
- CA12 (carbonic anhydrase 12)
- CAPNS1 (calpain small subunit 1)
- CAPRIN1 (cell cycle associated protein 1)
- CASP10 (caspase 10)
- CD164 (CD164 molecule)
- CLEC16A (C-type lectin domain containing 16A)
- CNIH1 (cornichon family member 1)
- CPNE6 (copine 6)
- CYB5B (cytochrome b5 type B)
- DDX52 (DExD-box helicase 52)
- DHRS12 (dehydrogenase/reductase 12)
- DHRS2 (dehydrogenase/reductase 2)
- DSG2 (desmoglein 2)
- EGFR (epidermal growth factor receptor)
- EHD1 (EH domain containing 1)
- ELF1 (E74 like ETS transcription factor 1)
- ERC2 (ELKS/RAB6-interacting/CAST family member 2)
- ERG (ETS transcription factor ERG)
- FAT1 (FAT atypical cadherin 1)
- FBLN1 (fibulin 1)
- GAR1 (GAR1 ribonucleoprotein)
- GATA2 (GATA binding protein 2)
- GPR161 (G protein-coupled receptor 161)
- GRAMD1C (GRAM domain containing 1C)
- HEATR1 (HEAT repeat containing 1)
- IGFBP1 (insulin like growth factor binding protein 1)
- KPLCE (KPRP N-terminal and LCE C-terminal like protein)
- LDHC (lactate dehydrogenase C)
- MELK (maternal embryonic leucine zipper kinase)
- NRF1 (nuclear respiratory factor 1)
- OXCT1 (3-oxoacid CoA-transferase 1)
- PLXDC1 (plexin domain containing 1)
- PLXNA1 (plexin A1)
- POLR1HASP (POLR1H antisense, pseudogene)
- PPP1R17 (protein phosphatase 1 regulatory subunit 17)
- PRSS23 (serine protease 23)
- PSMD10 (proteasome 26S subunit, non-ATPase 10)
- RSRP1 (arginine and serine rich protein 1)
- SIKE1 (suppressor of IKBKE 1)
- SLC22A1 (solute carrier family 22 member 1)
- SMAD3 (SMAD family member 3)
- SPINK2 (serine peptidase inhibitor Kazal type 2)
- SSTR3 (somatostatin receptor 3)
- TFDP1 (transcription factor Dp-1)
- WASF3 (WASP family member 3)
- ZNF839 (zinc finger protein 839)
- ZNF84 (zinc finger protein 84)
- ZNF93 (zinc finger protein 93)
- ZNHIT1 (zinc finger HIT-type containing 1)
- ZNRF4 (zinc and ring finger 4)
- ZP2 (zona pellucida glycoprotein 2)
- ZPBP (zona pellucida binding protein)
- ZRSR2 (zinc finger CCCH-type, RNA binding motif and serine/arginine rich 2)
- ZYX (zyxin)
